Gene set: CPC008 A549 6H-ncgc00167094-01-10.0
Species: Homo sapiens
Database: Enrichr library LINCS L1000 Chem Pert
Set type: genes differentially expressed after treatment with a drug or compound
Resource: https://clue.io/

Up-regulated or higher (58):
ABCA4, ACOX3, ACTG1, ADH5, AGO2, APC2, ARL4C, ASIC2, ASPH, ATP6V0A2, ATXN10, AURKA, B4GALT1, BHLHE40, BIRC2, CAPRIN1, CCDC106, CCDC22, CERS4, CFH, CHCHD7, CHMP1B, CHRNG, CLDN7, COPS7B,
COPS8, CTBP2, CUL4B, DDR2, DKFZP434A062, DLEC1, DPM2, DTL, EIF3M, ELAVL1, HSD17B11, IDUA, IL12A, ITGB3, JPT2, NABP1, NOS3, NPBWR2, NRG1, NSUN6, OAT, PHKB, PMP22, PPIL2, PTPRC,
RAP1GAP, SLC5A6, TAF4, TBC1D1, TCP11L1, VAV3, WASHC3, WSB1

Down-regulated or lower (37):
ABCB6 ADGRB3 AHCYL2 APOOL ARID4B ARL4C BICD1 BTD CAMSAP2 CD58 CDK13 CES1P1 CREBBP CRYZ CSPG4 DLK2 FGA FKBP4 GABRA4 GAS2 GTF2E2 HSPA13 ITGB5 KCNK7 KDELR2
KIAA0319L MAU2 MOG MROH9 MYO1F P2RY13 PPP1R17 PPP2R5D SPEN TMCO1 USP14 ZNF813
